Organism: Mus musculus
Source: Enrichr library RNAseq Automatic GEO Signatures Mouse
Set type: genes differentially expressed between conditions of a GEO RNA-seq study

Up-regulated or higher (250):
A2m Abca1 Acad10 Accsl Actn4 Aff4 Agpat4 Aim2 Ak4 Alpl Alyreffm13 Alyreffm14 Alyreffm15 Alyreffm16 Alyreffm17 Amz2 Ap1s2 Ap2a2 Hap1 Apobec3 Arhgap29 Arln Atp11a Atp6ap1 Atxn2l
AU018091 B4galnt4 Basp1 Baz2a Bcam Bhmt2 Bicral Brwd3 C77370 CAAA01093181.2 Calcoco1 Calcoco2 Cald1 Capn5 Caps2 Chd2 Chd8 Clcn5 Clip3 Cnn2 Cobl Cripto Csf2ra Cth Ctsz
Dag1 Dcp2 Ddx3x Dhtkd1 Dio3 Dmgdh Dstn Dync1h1 Eaf1 Eif1ad10 Eif1ad3 Eif1ad6 Eif1ad7 Eif1ad8 Eif4a3l1 Eif4a3l2 Enah Epop Evc2 F2r Fam124a Fanci Fasn Fermt2 Flna
Flnb Fn1 Frrs1 Ftsj3 G3bp2 Gabbr1 Gdi1 Gli2 Glud1 Gm12183 Gm14399 Gm14401 Gm14412 Gm15280 Gm16478 Gm17132 Gm20716 Gm21037 GM21293 GM21962 Gm38356 Gm42669 Gm45038 Gm4631 Gm4782
Gm4971 Gm5537 Gm6710 Gm6741 Gm7104 Gm7957 Gm8038 Gpa33 Grb10 Gys1 H2ax Hax1 Hck Hdac6 Hikeshi Hsp90aa1 Htra1 Hunk Ifrd2 Igf2 Igfbp2 Insyn1 Iqgap2 Irak1 Ism2
Itga3 Itga6 Itga9 Jam2 Kcnk5 Kdm4a Kdm4c Kifc3 Klf4 Krt42 Lama5 Lamb1 Lamc1 Lamc2 Lrpap1 Ly75 Man2a1 Mapt Mesd Mical1 Mid1 Mras mt-Nd5 Mtr Myadm
Ncor1 Ndufv3 Nfat5 Nfs1 Nid1 Nkx1-2 Nodal Nono Nr1h2 Nupr1 Obox4-ps28 Ogt P4ha2 Pbx1 Pcmtd1 Pcsk6 Pcyox1 Pdzd4 Phf20 Pik3r3 Plac8 Plce1 Poglut1 Pola1 Porcn
Pramel16 Pramel18 Pramel19 Prep Prkcq Ptpn23 Purb Pxdn Rab5b Rasgrp4 Rbpj RP24-351P7.8 Rpap2 Rps12 Rps6ka1 Sars1 Sec31a Sgk1 Sgk3 Spp1 Slc25a20 Slc29a1 Slc29a3 Slc2a3 Slc6a6
Slc7a3 Smad3 Snap91 Sp110 Spesp1 Spryd4 Srsf5 Stat2 Styx Supt6 Tada3 Tcstv2b Tcstv6a Tenm3 Tet1 Tfcp2l1 Tgm1 Ticrr Timm23 Tle4 Tmem245 Tmem41b Tmem72 Tmem92 Tnfrsf22
Tnpo1 Tns3 Trim44 Ttc39b Tti1 Ttn Ubxn2a Usp11 Usp17la Usp17lc Usp17le Usp48 Utp6 Vcpip1 Wdr86 Yes1 Zfhx2 Zfp106 Zfp57 Zfp998 Zscan4a Zscan4c Zscan4d Zscan4e Zscan4f

Down-regulated or lower (250):
1700013H16Rik, Aass, Acsl3, Acss1, Actb, Adgre5, Adgrg6, Ak1, Alg13, Alyref, Amph, Anxa6, Apobec2, Apom, Aqp3, Arf5, Arhgap44, Arpc1b, Ash2l, Ass1, Atp1a3, Atp5f1c, Aurkc, BC067074, Btg2,
Ca2, Canx, Cbx3, Ccnd3, Cd24a, Cd84, Cdc42ep1, Cdh3, Cdh4, Cdkl4, Cdkn1a, Cds2, Ciao2a, Cidea, Ckap2, Ckmt1, Clstn1, Clybl, Csnk2a1, Cstb, Ct55, Cyb5b, Cyp2b23, Cyp7b1, Ddx19b,
Ddx23, Ddx3y, Dnajc14, Dnmt3b, Dpf1, Dpp4, Dut, Dynll2, Efhc2, Efhd2, Eif2b5, Eif2s3y, Elavl1, Ephb4, Ephx1, Ephx2, Erdr1x, Etv4, Ezr, Fabp3, Fbxo2, Fgfr1, Fkbp6, G430049J08Rik, Gatad2a,
Gm10177, Gm10273, Gm10705, Gm13230, Gm4332, Gm650, Gmps, Gnb1, Gpat2, Gpbp1l1, Gpc3, Gstp1, Gstp2, Gsr, H1f0, H2-Eb1, Hmga2, Hmgb1, Hmgb2, Hmgcs1, Hnrnpl, Hormad1, Hsf2bp, Hspb8, Idh1,
Igdcc3, Impact, Inpp5d, Insig1, Irf2bp2, Ivns1abp, Kdm6b, Klf5, Klhdc7a, Klhl13, Klhl22, Laptm4b, Liph, Lmna, Macroh2a2, Magea4, Map3k5, MARC2, Matn1, Mcm3ap, Mcts2, Mdk, Mest, Mfsd1, Mgl2,
Midn, Mlxipl, Morf4l1, Mov10, Mpc1, Mrfap1, Msi1, Mt1, Mt2, Myef2, Mylpf, Nckap1l, Nefl, Nefm, Nes, Nherf1, Nherf2, Nnt, Noct, Nrp2, Nxf3, Odc1, Osm, Oxct1, Palld,
Pdcd4, Pde8a, Pdia4, Peg12, Peg3, Pglyrp1, Pim1, Plagl1, Pltp, Pmaip1, Pml, Pnma5, Pnma6e, Ppp4c, Pramel12, Pramel30, Prps2, Ptges3, Ptgr1, Ptma, Ptp4a3, Ptprs, Pwwp4a, Pwwp4b, Rbmxl2,
Rdm1, Rec114, Rffl, Rhox5, Rpl18a, Rpl39l, Rragd, Rtkn, Sdc4, Selenoh, Senp2, Sin3b, Skp1, Slc15a1, Slc16a1, Slc23a2, Slc25a4, Slc35g1, Slc38a6, Slc5a1, Slfn9, Smc1b, Smtnl1, Snx18, Snx25,
Sord, Sox21, Srsf9, Srxn1, Stmn2, Sumo3, Sytl3, Me1, Tcl1, Tet3, Thy1, Tinagl1, Tm9sf5, Tmem164, Tmem40, Tmsb4x, Tnfrsf19, Tomm34, Trap1a, Tuba3a, Tubb2b, Tubb3, Tulp4, Uba1y, Ube2l6,
Ube2q2, Ubfd1, Uchl1, Upf1, Ushbp1, Uty, Vim, Wdr95, Wfdc2, Xlr3a, Xlr3b, Xlr3c, Xlr4a, Xlr4b, Xlr4c, Xlr5a, Xlr5b, Xlr5c, Zc3hav1, Zdbf2, Zdhhc3, Zfp264, Zfp385a, Zfp992, Zfy1

Gene set: Analyses Wild-Type Pml Mescs GSE135557 1
Study: GSE135557
